# BRDT

Organism: Homo sapiens
Source: Enrichr library LINCS L1000 CRISPR KO Consensus Sigs
Set type: genes differentially expressed after knockdown, knockout, mutation or overexpression of the named gene
Resource: https://maayanlab.cloud/sigcom-lincs/#/Download

Up-regulated or higher (240):
TRPV2, IFI27, SLC1A1, ROBO1, ITK, S100P, XAF1, ADD3, AEBP1, SPON2, HTRA1, HLA-DPA1, SP110, SAMD9, PSMC4, GPR171, FXYD3, GPSM3, PRAME, NPRL2, SLC4A4, ICAM2, CAMP, GDF15, CDKN1A,
OASL, GOT1, SLC44A4, DDX60, COX6B1, PSMF1, TRAF4, EGFL6, CDC42, CFB, HERC5, GJA1, CIAPIN1, EPCAM, CD52, NID2, GRWD1, PLAC8, PPIC, B4GALT6, IFI6, LYPD1, MAL, HIGD2A, MAGEA10,
GMPR, NDUFB7, CXCL8, FA2H, UCHL1, DCK, SLC7A7, MMP11, SSX1, PRPS1, IFIT3, AKR1B10, ARG2, REG1B, KLK3, COMMD3, CCR7, TBC1D31, PPFIBP2, RSAD2, LAMP3, KLRB1, UBE2L6, MX1, ERAP2,
IFIT5, IL1RN, CLDN7, SORD, PJA1, USP18, DSP, HOXC6, TFRC, CLGN, OAS3, WIPF1, KLK11, LGALS3BP, RNF167, MAGEA4, PGGHG, GPX2, ADGRG2, NKX3-1, TFPI2, MYRF, COL5A2, BST2, OAS1,
SERPINB6, ITM2C, FGFR3, PDZK1IP1, OAS2, IRF7, SNX10, EDN1, CXCL10, LRRN3, SERINC5, S100A7, RASGRP1, ISG15, CTSK, HSPB1, DHRS2, RHOF, SPR, TAP2, STEAP1, AQP3, COL11A1, BIRC3, SNAI2,
CD69, NLRP2, PLEKHO1, EIF5A, IFT20, CD3D, MAGEA1, CHAC1, NQO1, LPAR6, GSTO1, MRPS16, ANGPT1, ACP5, BTN3A1, IFIT1, UPP1, KRT19, RHOB, HERC6, CCL20, VCAM1, DRC9, ALDH3A1, MMD,
MAGEA6, LTB, F2RL1, KLF9, TP53, GCNT3, POU4F1, AP1M2, PRKACB, FXYD5, IFI44, SERPINB9, BAMBI, PRF1, QPCT, MARCKS, BLVRB, ETNK1, LCK, CD8A, MSMB, SELL, MAT2B, REG1A, MDK,
PARP12, MX2, CCL5, TUBB2A, IFIH1, COL6A2, FYB1, IL7R, HSPA1A, IFI35, DUSP5, EVI2A, LCN2, SPINT2, LUM, PEG3, OLFM4, AKAP12, CXCL1, SIGIRR, LEF1, PLVAP, MAGEA3, CD2, NR0B1,
IFI44L, PLA2G2A, SHTN1, PSMB9, ATOX1, LGALS2, GALNT12, DSG2, ALDH1A3, BIRC2, CRYL1, IRF9, IL2RG, CSGALNACT1, GCH1, PBK, STK10, MAGEA12, SERPINA5, FMO1, ASS1, ASNS, RIN3, TRIB2, UBA7,
APOBEC3A, IFITM2, NPTX2, SPOCK2, SST, LTF, ATF3, CEBPZ, KLK10, GZMB, CASP10, CD83, TSPAN8, IFITM1, PLS3

Down-regulated or lower (245):
ABCA1, ACAD8, ACAT1, ACKR3, ACOX3, ACSL5, ACTA1, ACTC1, ADAM28, ADAM9, ADCY9, AGPAT5, ALCAM, APLP2, APOD, AREG, ASPH, ATP1A2, ATP2A2, AUTS2, BASP1, C4BPA, CA3, CAB39, CADM1,
CALR, CAND2, CAPG, CASQ2, CD163, CDC20, CELSR1, CFD, CFH, CHI3L1, CKM, CKMT2, CLU, COL4A5, CRLF1, CRYBG1, CSF3R, CSRP3, CXCL14, DCLK1, DDX3Y, DES, DHCR7, DIRAS3, DIXDC1,
DKK3, DMD, DNASE1L1, DPP8, DPYSL3, DRAM1, DST, EIF1AY, EIF4G1, ELANE, ELF5, ELP1, ENO3, EP300, ERBB4, EXPH5, F13A1, F3, FASN, FBN2, FBP1, FDPS, FHL1, FRY, GABRP,
GBE1, GDE1, GLUL, GPD1L, GPM6A, GPSM2, GRAMD2B, GYS1, HEATR1, HIP1, HIPK1, HMGB1, HNRNPA3, HSD11B1, HSPB3, HSPB7, ICMT, IGFBP6, ITGA7, ITPR1, KANK1, KCNN4, KDM5D, KLHL41, KPNA3,
KPNA6, KRT23, LDOC1, LMO3, LRIG1, LSM5, LSS, LTBP2, LUC7L2, LYVE1, MACF1, MAOB, MB, MEF2C, MET, METTL22, MFAP5, MPZL2, MS4A4A, MYBPC1, MYBPC2, MYH1, MYH11, MYH2, MYH7,
MYL1, MYL2, MYOT, NASP, NAV2, NBPF10, NDRG2, NETO2, NFASC, NFIB, NOTCH2NLA, NOVA1, NUP133, OBSL1, OLFM1, OXTR, PADI2, PBX1, PBX3, PCLAF, PCLO, PCNA, PDE2A, PDLIM5, PER2,
PIGB, PLAGL1, PLN, PLTP, PPL, PPP1R3C, PPP2R1B, PPP2R3A, PPP2R5E, PRKDC, PSMD5, PTHLH, PTPN11, PTPRE, PUF60, PUS7, PXDN, RAB21, RAI14, RAPGEF2, RASSF2, RBPJ, RBPMS, REEP1, RERE,
REV1, REV3L, RNASE1, RNASE2, RNPS1, RPS4Y1, RPS6KA2, RTN4, RUNX1, RYR1, S100A8, SCGB2A1, SCGB2A2, SCRIB, SEMA3C, SERPING1, SETBP1, SH3BGRL, SIK1, SLC16A1, SLC24A3, SLC29A1, SLC35D1, SLC38A1, SLC43A3,
SLC75A1, SLN, SLPI, SORBS1, SOX11, SPOCK1, SRSF1, SS18L1, STEAP3, SYBU, SYNC, TACC1, TAGLN, TBL1X, TCF7L1, TFF3, TIMP1, TLE4, TMCC1, TMEM131, TMEM158, TMEM43, TNNC1, TNNC2, TNNI1,
TNNT1, TOB2, TPM3, TSC22D2, TTN, TXNDC9, TYMS, UBE3C, UBR5, USP13, USP7, VEGFA, VSIG4, WDFY3, YBX3, YTHDF1, ZBTB16, ZNF12, ZNF395, ZW10
